# ZNF461

Organism: Homo sapiens
Source: CM4AI KOLF21J CRISPRi Gene Perturbation Atlas, Harmonizome

Up-regulated genes (211):
SEZ6L2, ZNF19, LRRN4CL, RGS8, TMEM236, MMP10, S100Z, CCDC121, PON1, PARP10, SLC5A7, CLEC6A, H3C13, CPLX4, ZNF705B, FABP4, PIMREG, APOBEC1, DSG1, TCF21, FAM151A, TTC34, WASHC2C, ATP8B3, MIF,
SHISA8, PKHD1L1, PCDHGA2, ARFGAP3, TMEM196, CCDC116, FAM81B, GATA6, KCNU1, CCDC13, SAA4, HORMAD2, KRTAP12-1, GPKOW, PSG8, LDHD, CFAP299, KLK12, MAGED4B, LIMS3, IL17REL, C10orf120, EHF, PCDHGB5, LTBP2,
SDCBP, AFP, SLC36A2, PIRT, ALKAL1, PYHIN1, CH25H, CASQ1, GIPC3, RUFY4, NTRK1, ZNF366, VSIR, ANXA6, PGAM4, PPP1CC, C13orf46, RAB44, FGF10, MTPAP, WT1, FNDC9, MED7, MAGEA2B, TNFSF10,
YIPF7, CCDC87, CSTF3, DIPK1C, TGM5, CNOT3, SP100, TBXT, MGAT4B, GML, C8orf74, CD33, FCMR, HES7, H1-6, CST7, PKDREJ, FSCN1, NAF1, HNRNPA1L2, PGBDF, SYCP3, UGT2B4, H1-3, BDKRB2,
AVPR1B, FAM153A, C11orf16, PRDM13, GJD2, DACT1, HPD, ACR, URAD, PPP1R3A, GPX6, SMIM22, KCNS1, SHMT1, CATSPERZ, PTPN12, POTEE, RXRG, SLC22A11, WDR87, COL5A1, GNG8, PGLS, MYPN, NEU4,
GOLGA8T, TMEM132D, PHACTR3, SLC22A10, TOX2, SLC38A8, S100B, CHRNG, TRPM5, APOC2, ZBED6, AHDC1, CYP3A43, PCDHB1, F2RL2, NUTM2D, IRX1, PDZRN4, SYNGR4, DHH, FAM163A, TNFRSF13B, SIK2, ATP5IF1, ZNF467,
CA5A, SLC34A3, ACOT4, ELOA2, PTGDR, SPIN2B, BPIFB1, TMA7B, ACKR5, TSPAN1, S100A7, ABCA9, SLC46A3, PSKH2, MOAP1, CHRNA6, ATP1A2, CHURC1, TMED4, REN, KLK15, SSMEM1, NPRL2, CORIN, MAGEF1,
PRDM16, TIGIT, LDB1, MYH8, CIMIP4, EPPIN, NUDT18, ZNF48, ZPLD1, TBX15, TSGA10IP, MYZAP, GSDMA, LAMP5, LRRC24, NXPH4, POU5F1, ASCL5, CD226, RBM34, SERPINB11, VWA3B, ASCL2, TTLL8, NLRP14,
CCDC59, TSSK4, CT55, ARSA, TMIGD3, MYEOV, KLHL41, FBXW9, SACK1G, NT5C1B, CDKN2A
